Screen: Cell-essential genes in RD-ES
Species: Homo sapiens
Database: BioGRID ORCS
Description: The 33 cell line GeCKOv2 dataset from PMID:27260156 was re-analysed using the CERES method in PMID:29083409 and this CERES dataset was loaded into ORCS. To identify gene hits at an FDR < 0.05, ORCS estimated FDRs for the CERES GeCKOv2 dataset using customized gold-standard positive and negative sets of genes. The custom positive set included genes essential in at least 90% of cell lines in both the CERES Avana dataset (PMID:29083409) and the 10 cell lines included in Bertomeu et al. (PMID:29038160). The custom negative set included genes essential in zero cell lines from one of the two datasets and in <=10% of the other dataset. Genes scoring among the top 1,500 in >10% and at least two cell lines in either of the following three studies were further filtered from the negative set: PMID:27260156, PMID:27760321, PMID:28162770.
Cells: RD-ES (Cancer Cell Line)
Setup: Timecourse, 21 Days
Phenotype: cell proliferation
Library: GECKO v2 (CRISPRn, knockout, Cas9)
Format: Pool, negative selection
Genes scored: 17627
Analysis: CERES
Hit criterion: Score.2 (FDR) < 0.05
Study: Aguirre AJ (2016), PMID 27260156

Hits (1520):
CCNA2, BUD31, NOP16, POLR2D, UBE2I, RPS19, KPNB1, POLR2C, BRF1, ISY1, PSMB5, EIF2B2, DARS1, ALDOA, AFG2A, NUTF2, DHX15, SMU1, POLR3A, ATP6V0C, SPC24, SF3B1, MYC, CDC23, PLK1,
XAB2, CPSF2, SNRPD1, RPL13A, AFM, RPL32, RPS11, RFC5, RMP64, UBL5, SFPQ, POLE2, RPL9, GNB1L, CTDP1, PRPF19, CCT4, DTYMK, PCNA, FBL, GEMIN5, PSMA6, MAD2L1, PES1, GPX4,
RPL3, GAPDH, DDX41, ECD, RBM39, SPATA31A7, NFS1, RPA1, RPL38, PRPF38B, TICRR, DNM2, RPL18, CDC16, LSM7, RNPS1, PPP4C, RAN, GBGT1, EIF3D, SNRPC, WDR82, HARS1, ANAPC4, SKP1,
POLR2E, LSM2, LSM11, CHMP2A, HNRNPU, PSMB4, EIF2B5, NUP93, NLE1, DHDDS, DHX9, MED30, HAUS3, UFD1, PSMD8, EIF3I, CIAO2B, SNRPA1, CDC45, RPL34, TRAPPC1, ECT2, SNRNP25, SNRPF, RACK1,
PSMD12, KNL1, TCP1, DUT, PMPCA, DDX20, FURIN, RPS28, DBR1, PRPF8, RPL24, TAF1B, ISG20L2, RAD9A, EIF2S1, PSMB1, SMC4, RBM25, RPF2, BIRC5, RPS20, CTAGE8, NUP85, ZFP82, PSMB7,
EIF1, CLEC18C, RFC4, EIF6, SART3, NRF1, WDR33, CPSF3, WDR59, SF3B5, RPS5, SYMPK, NOP58, KIF23, CRCP, PSMC4, WDR70, VCP, HSPA8, TNFRSF13C, POLR3H, PSMB3, ASH2L, HINFP, RPS18,
SF3B4, ERH, RPL12, RPS13, MAX, COPB2, RUVBL1, VPS28, SMC2, WDR43, TUBGCP4, BCAS2, RPLP0, RPL23, NPLOC4, TUBG1, IARS1, NCAPG, SRSF2, IMP4, CDC20, INTS8, NUP54, RPL36, ATP6V1B2,
SMC6, MED8, SF1, RRM2, SARS1, RPL8, ANAPC2, NUS1, CHEK1, VPS25, POLR2L, TRAPPC8, HEATR1, ORC6, WDHD1, PSMA5, RPL37A, CCT2, NMD3, ARMC7, RBX1, NFYC, COPA, MIOS, SPC25,
TRMT5, PABPN1, GINS3, SNAPC2, PRIM1, SNU13, EIF4E, GOLGA8N, SRP54, NPAT, SNRNP27, LIN37, RPS24, NIFK, LSM8, RFC3, HAUS4, ELP6, RANGAP1, RAE1, UPF1, RSL1D1, CDC27, SBNO1, PTMA,
RPS16, MRPS21, PELO, SPDL1, ERCC3, SRSF1, RSL24D1, RPA3, DROSHA, DDX49, SRP9, DHX8, PTPMT1, TUBB, TOMM22, GTPBP4, RRP9, USPL1, PABPC1, MIS12, NSMCE3, PSMD7, RBBP6, RPS15A, EIF2B4,
SRSF7, CCT8, POLR2K, RPL30, MFAP1, ACTL6A, TBC1D3F, NDOR1, GLE1, PPP2CA, GTF3C1, NAA50, WDR74, POLR1B, PSMA3, TMA16, LARS1, LRR1, ATP2A2, MCM6, GAR1, GPN3, BARD1, PAK1IP1, SNW1,
UBE2M, RNMT, RPL7, TP53RK, FARSB, SEC61A1, GFER, STX18, TOP2A, ACTR6, TPX2, WDR3, NEDD8, NSMCE1, TSR1, CTU1, AK6, PHB2, METTL1, OSGEP, LONP1, AURKA, MED21, PPP1R10, FARSA,
RAD51, GRPEL1, NAA25, PSMD14, DAD1, PSMD1, EIF3B, ARL2, YARS1, HMGCS1, E4F1, SACM1L, PDRG1, NOP10, COPS4, TSEN54, NAE1, RIOK1, XRCC6, PSTK, PTPN23, RPL37, PRPF4, ABT1, NIPBL,
U2AF2, ST20-MTHFS, KANSL2, WDR12, PRPF6, YKT6, CDC7, POLR1F, NCBP1, XRN1, AGAP6, IL1B, SNRPG, RPL6, NELFB, RABGGTB, EWSR1, ORC1, UBE2N, VRK1, CENPW, NOP2, RPL26, ARIH1, PRMT1,
HAUS1, CARS1, SLC7A6OS, CDCA8, ELP5, TRMT112, EEFSEC, AGAP5, PHAX, SRSF11, TSG101, KAT8, POTEG, CHMP6, RPP14, MCM7, SEH1L, GINS1, HSPA5, EIF5, SNRNP70, RPL11, EXOC7, MED11, TINF2,
POLR3E, TONSL, NOB1, TAF8, RPS10, SHQ1, UBA3, RBM14, INTS2, DDX21, POLR3B, IARS2, PA2G4, IPO13, PGAM1, KARS1, SNRNP35, BORA, ALG2, RPL13, CTCF, MTOR, SUPT16H, SRSF10, HNRNPC,
GMPPB, SSU72, VARS1, LSM4, POLR1C, RPAIN, GNL2, CENPL, NAPA, POLR2B, RCC1, RPL15, PFN1, SDAD1, SUPT6H, POLR2I, KIF11, THAP1, EIF3J, POLD1, ATP6V0D1, DBF4, PRPF31, RPA2, GTF2A2,
UTP3, HNRNPL, PCID2, SUDS3, GINS4, HSPE1-MOB4, COPE, EEF2, CKAP5, SNRPD3, RBBP4, CIAO1, RPP38, HNRNPK, U2AF1, ANAPC5, NOL6, PSMA4, NOP56, RPS29, EIF3A, ELL, BUB3, INCENP, DDX27,
UBA52, CDK2, RPAP2, DDX59, SMC5, RTF1, DONSON, SRSF3, COPS3, PSMA7, MCM2, MCM5, NUF2, CHAF1B, RRP36, MASTL, GOSR2, TTF1, PFDN6, SPOUT1, GNL3, CDC123, RPL27, GTF2H3, GARS1,
CSTF1, PHB1, RUVBL2, MED31, PPWD1, EEF1B2, NUDT21, SS18L2, EIF4A3, GGPS1, UBA2, DIMT1, CDK1, POLR3K, CENPM, SNF8, POLD3, NAA30, SNUPN, PEDS1, BRD4, IGF1R, DDX46, NIP7, POLD2,
DCTN5, THOC3, PSMC3, AURKB, RPL19, GPS1, HAUS8, RPL31, TBP, QARS1, NSF, PPIL1, PSMC2, SF3A3, RAD21, MEPCE, BUB1B, EFL1, HYOU1, PKMYT1, PCDHGA4, PUF60, RPL35A, DDX39B, WASF2,
ATP13A1, NUP153, HUS1, RPS23, USP14, ZMAT5, UTP4, VPS72, ARFRP1, METTL14, POLR2H, GUK1, EXOSC8, RPL4, DYNC1H1, PPAN, DDX10, WDR55, CSE1L, CSTF3, ZCCHC9, WDR75, GTF2H2C, TBCA, CUL2,
INTS9, RPL18A, ETF1, NUP62, RPL29, DHX33, CCT5, RPL7A, SRSF6, PSMB2, PFDN2, THAP11, RPS8, ZNF830, PCF11, PPP1CB, NOM1, TRAPPC3, PRPF38A, RPP21, PSMC5, DHPS, GTF3C3, THG1L, CDK4,
YBX1, CUL1, COG4, RMP24, SRP19, RPS14, IMP3, CEP97, DMAP1, TUT1, MED7, CCNH, HSCB, EXOSC10, UTP20, HASPIN, ANAPC10, CDT1, MTRNR2L1, LARS2, MCM4, SRRT, RPS27, TRAIP, SNAPC3,
VPS4A, UTP18, PRPF40A, TNPO3, MED9, NOL8, SPCS3, SMN2, YY1, YJU2B, CWC22, NDC80, DHX38, SRP72, EXOSC2, ESPL1, KANSL1, PRELID3B, POLR1E, MAK16, NVL, TUBGCP3, REV3L, EXOC8, NOP14,
FNTB, TUBGCP6, FDX2, GTF2B, EMC6, SMNDC1, PSMD2, CDK9, CENPN, BANF1, DYNC1I2, TBCC, SART1, MED4, CNPY2, MDC1, ZSWIM8, RPN1, POP7, FTSJ3, RPS21, RNGTT, DDX24, BDP1, RBM17,
PSMC6, CHMP7, VMA12, ALG11, NEDD1, LETM1, SEM1, NAA20, MED26, EXOSC5, RNF4, SRRM2, TXNL4A, EIF2B3, H2AZ1, SAR1A, RPL7L1, RPL35, PPIL2, EP400, NSMCE2, COPB1, HMGA1, SOHLH2, SGO1,
DPH3, TANGO6, USP39, IRS2, CDIPT, CENPE, CENPC, CDC37, RPS26, MAD2L2, EIF4G2, ENO1, ELOB, CHMP3, FXN, HJURP, PCBP1, RPS25, PPP1R12A, TBL3, ELP1, RABGGTA, CHMP4B, NCAPG2, HSPA9,
ZNF84, HID1, RNF19A, H3-3B, NUCLEOLIN, PRPF3, KIN, TIMM23, GTF3C4, LTO1, RPS7, MDM2, EAPP, LTV1, VMP1, CINP, RANBP1, RBM42, ABCE1, SNRNP200, NXF1, PTPA, DDX42, ANAPC11, METTL16,
HYPK, DNAJA3, TXN, NCAPH, COPS6, DENR, ELP2, LIN52, HNRNPM, EIF2S2, SKA1, EIF3M, NUBP1, IK, SMG7, TTC27, SMARCA5, RPF1, MDN1, CTNNBL1, MTRNR2L3, HECTD3, PNKP, STT3A, SETD1A,
CPSF4, XPO5, MRPL18, UQCRQ, RBBP5, HSPE1, RPL27A, TAF5, TMA7, EIF4A1, RRP15, LSM3, SGF29, ATP6V1H, CIAO3, MED6, CENATAC, NSA2, WDR25, ARPC4, TAF12, CNOT3, SP2, DDX56, ICE1,
SEC61B, GINS2, POLR2F, DTL, MCM3AP, PHF12, CFAP298, SMC3, UBE2L3, TRIAP1, CENPH, ACTR2, PPRC1, LPO, PMPCB, RTCB, COA7, UBE2K, EIF3F, USP5, VPS33A, TADA3, COG3, POP5, NUTM2A,
DYNLRB1, CCNK, ERBB3, ELP3, PFDN5, ACTR10, SAP30BP, VDAC2, CCDC12, AIRIM, POTEF, RPS6, POLR2J3, UQCRC1, MRPS24, TRNT1, P2RX7, TIMM29, SNAPC5, HS6ST1, SFSWAP, MARCHF5, UTP25, TOMM20, NUP35,
EIF2B1, MED17, GPATCH4, POLR2A, SIN3A, DHX36, DDB1, PIGW, RTF2, TAMALIN, NUP155, RPL23A, TRIM37, RIF1, NOL11, TMED2, RNASEK, TTK, CENPK, NDUFS5, CRNKL1, FLI1, TRAPPC11, PSMG4, CABIN1,
GPR61, TSEN2, RAB10, PCDHA1, NPIPA5, MSTO1, MED10, BCL2L1, PSMB6, EIF5A, TCOF1, TRIM6-TRIM34, FBP1, EXOSC7, ESS2, CCT3, H2AC12, DNLZ, SNIP1, ZNF665, SF3B6, SH2B1, EBNA1BP2, PWP2, GSPT1,
PPP2R1A, SAMD4B, PNO1, NCBP2, SEMA6B, CHORDC1, RPS12, INTS13, PSMA1, GTF3C5, CDC5L, CEP152, ELOA3BP, ARPC3, POLR2J, COG1, EXOSC6, ATP5F1A, DDX55, PDCD2, SAP130, GPN2, UQCR10, HECTD1, PPP1R15B,
ATP6V1A, RRM1, TAF13, DCTN3, IGFBPL1, SREK1, RFC1, CDC73, ERCC2, PUM1, MCM3, ADO, POLE, NUP88, CWC25, POLR1H, ARCN1, DNAJC17, NUP133, NAF1, AGO1, SNAP23, CHERP, THAP12, SOD1,
WDR24, RBM8A, EPX, TRIP13, EIF3G, FOXM1, SOD2, SEC61G, UBR4, LRP5, DDX47, THOC5, MLX, AP2S1, OR4F16, MARCHF3, ELAVL1, GET3, TTI2, RPS3, MNAT1, MYBBP1A, ATP5PB, RPN2, DNAJB12,
NOL12, TUBB4B, EIF5B, NGDN, TUBA1B, RPTOR, ELOC, CCT6A, SF3A2, CDIN1, LRRC2, UTP15, KIF18A, NDUFAB1, NRDE2, SENP6, FEN1, HSP90B1, RPLP1, YEATS4, REX1BD, SON, MED29, SNRPB, SNRPD2,
PSMD3, MRPL10, TARS1, MYBL2, GBF1, THOC7, EIF3H, XRCC2, C1QTNF4, PIK3R2, PLA2G1B, RPL14, YPEL5, FGF19, CEP57, MYO1E, UPK1A, WDR18, INTS6, CDK12, ABCB9, BMS1, DHFR, ATR, NDUFA13,
LGALS9B, PDCD11, RPS9, PRAMEF14, AASDHPPT, SRCAP, YEATS2, TOMM40, STRAP, TIPIN, UNC119, NFYB, MED20, ELP4, EIF4G1, TRA2B, SCARF2, RTEL1, ACSL3, CLCNKA, IDH3A, ANKRD42, KCNA10, ZNG1E, SP1,
TOP1MT, PPIL4, PREB, ZNF574, CMPK1, DHX16, EPS8L2, CAPZB, MAU2, HAUS5, URB1, KIRREL2, JMJD6, TUBGCP5, ARPC2, CALM3, CERS1, GEMIN6, ATP6V0B, NUMA1, BCL2, COASY, POLR2G, TRAPPC4, TEFM,
EMC1, ACTR3, PISD, WDR46, KAT6A, SDE2, WRAP53, CNOT2, LYZL6, RPLP2, PPP4R2, TMEM258, HOXD13, SIRT4, SEPSECS, CCND1, DSN1, FOXD4L4, TPI1, NMT1, LIG4, WEE1, TICAM2, GJB2, VMA22,
DCTN2, TSSK2, CCDC59, SEC13, RBM18, COPS8, NPM1, RACGAP1, AARS1, STAG1, MTREX, ORC5, BYSL, HMGCR, RAB36, RPS15, OR11H4, PNN, CEBPZ, DPAGT1, SDHC, EXOSC3, GGT1, AHCY, MED27,
CCSER1, SIN3B, METTL3, KANSL3, ZNF721, ADAT3, CASR, NUP160, INHBE, BRF2, HNRNPH1, RNF26, DAP3, MYG1, PSMC1, SRPRA, PSMD4, ZPR1, U2SURP, LCN12, SMIM5, CNTN1, CFAP20, OLA1, SAP18,
ZZZ3, WARS1, USP37, SPMIP6, ITGB7, SNRPA, SPACA3, BRI3, RBM14-RBM4, AAMP, OTX2, SNRNP48, ZNF705G, CHCHD10, OSBP, RRAGA, ACO2, SEZ6L, SEPHS2, RFC2, H2AC13, MED28, DOCK7, KBTBD2, SUMO2,
POLE4, CEP85, SCFD1, USP18, MED1, FBP2, FCF1, COG2, GRWD1, DNAJB13, LCE1A, EEF1G, IPO7, NAA15, RPSA, GEMIN2, EXOSC9, DRC5, USB1, CHAF1A, SMARCD2, VPS13D, N4BP2, MED15, PSMA2,
POLD4, RHOA, NPY4R, MRPL40, ZNF335, SNRNP40, RBM22, KIF14, TEX10, BANP, TMEM106A, GTF3C6, H4C15, ZBTB35, STIL, NUDT17, NELFCD, CARD14, EDAR, CALHM2, USP17L5, PRP4K, BCL2L2-PABPN1, OR4F4, RNF144B,
WSB2, HSP90AB1, SSRP1, DDX19A, HMGB1, FBXO5, KAT5, MRPL53, MRPS23, GRAP, DNAJB6, MRPS28, KMT5B, DPP3, TMEM53, CCDC62, TIRAP, DDX52, MARS1, PNPO, PPP1R8, SMG6, RPL36AL, SCD, NOC4L,
BCAS3, UBE2C, ANKLE2, STX4, HOXC9, IL1R2, POLRMT, CIT, NHP2, LAMTOR3, DGCR8, SLC39A7, FPGS, CDC25B, WDR83, ADAMTSL4, DLX3, MMP24, KRTAP5-11, TRIR, PHF5A, MMS22L, FDX1, SMARCB1, NBAS,
PPIH, TTI1, SKA3, RIOK2, OR5A1, SASS6, GSTP1, RND2, VHL, METTL5, COMMD3, DDX6, MED19, PSMD6, CACTIN, TOPBP1, SNRPE, CYP4B1, MRPL21, PRPH2, PGS1, ATP13A2, SUPV3L1, EFTUD2, MARCHF9,
PYROXD1, SAE1, TPRKB, CMTR1, MYO1F, RNF216, DIRAS3, WDR7, TSEN34, MARS2, SLC25A28, DNAAF10, SNAPC4, OR13J1, SH3BP2, RPL17, YARS2, SYS1, FAM117A, MED22, PIGS, NUP58, CARS2, BET1, PCBP2,
CDA, OGA, PIP4K2C, RNF25, TBX21, SF3B2, HS2ST1, KRT28, SRRD, SMPD3, IKZF4, BRCA1, RAB43, C17orf58, ERGIC3, PPIE, ARGLU1, COX17, NR2C2AP, H2AC20, TLE2, MMD, DCUN1D1, MPP3, VPS54,
CUEDC1, ME3, SLC22A17, ARMH3, CD72, PTP4A1, WARS2, RPL28, SLU7, ARHGEF25, LIN54, TBCD, KLF17, GEMIN4, CFAP77, FUS, IPO9, EIF3K, PLEKHJ1, TIMM10, SPG21, COQ2, NARS1, LIAS, ATP5ME,
AFG2B, AP3B1, ATP5MF-PTCD1, TTC7B, TPT1, DDI2, HIGD1B, NCAPD3, DRC2, FUT8, MYCBPAP, DNAJC8, ISCU, PRKAB1, NDUFB10, TFAP2E, RPAP3, GFM1, CLK2, NR1H3, SIX2, FMC1-LUC7L2, ABCF1, METTL2B, PTPN11,
ZRANB1, COPS2, HTRA2, KRR1, ATF1, PIM3, ZFR, NKX6-1, PRPF18, UNC50, SDCBP2, MZT1, CACNG1, KRAS, ATP5F1B, PRC1, PSMD11, GABPA, YJU2, UBB, PI4KB, RUMY1, BCAR3, ERBB4, ATP5MGL,
IST1, TAF10, SYTL1, HORMAD2, GAL3ST4, NAPG, SOAT2, LDLR, ISCA2, SPATS2L, H3C13, CHD8, KCNQ4, SOX17, URGCP, TPR, SRP68, PCSK7, RND1, TSLIG1, PCDHA8, STOML2, TAF1C, ZBTB39, RXFP4,
PEX16, ASF1B, OXCT2, ATF4, PDCL3, CA5A, SMARCD1, STRIP1, CELSR3, PMF1, E2F3, TMEM151A, IPO5, BTAF1, ZNF143, EPRS1, PAPOLA, TTC28, TELO2, DET1, ATP6V1G1, INTS15, AK4, PKN3, KRTAP9-2,
LITAF, MYLIP, PPM1G, PRRC2A, KIF2C, UNC45A, PLEKHG2, PRKACG, GTF3A, UBE2Q1, ACTG1, NDUFS8, PGK2, PSMG3, EFNA3, ZNHIT1, PKM, AHCTF1, TCFL5, SCYL1, RPS19BP1, PLRG1, TMEM79, XPO1, TMEM239,
PRELID1, RIN1, PCK2, EHMT1, MPV17L2, THAP7, SGMS2, CMTR2, COQ4, LRRC59, BCL7B, FGFR1OP2, TEDC1, PROCA1, CGRRF1, FAM124B, CIMAP2, RNASE9, WASHC2C, MAP3K12, SF3A1, EMP1, WDR26, INKA2, NOP53,
XRCC5, MYF6, SF3B3, NDC1, RARS2, MRPL36, BTBD8, ZNF396, ST13, RRP1, ARSA, GRB2, RBP3, STARD4, BAP1, RTKN2, CAMK2B, TAF3, NRG2, LSM6
